Set: SULT2B1
Species: Homo sapiens
Database: Harmonizome dataset LINCS L1000 CMAP CRISPR Knockout Consensus Signatures
Description: sulfotransferase family, cytosolic, 2B, member 1. Sulfotransferase enzymes catalyze the sulfate conjugation of many hormones, neurotransmitters, drugs, and xenobiotic compounds. These cytosolic enzymes are different in their tissue distributions and substrate specificities. The gene structure (number and length of exons) is similar among family members. This gene sulfates dehydroepiandrosterone but not 4-nitrophenol, a typical substrate for the phenol and estrogen sulfotransferase subfamilies. Two alternatively spliced variants that encode different isoforms have been described. [provided by RefSeq, Jul 2008] (NCBI Entrez Gene Database, 6820)
Link: https://ncbi.nlm.nih.gov/gene/6820
Set type: gene perturbation
Association: gene-gene associations by differential expression of gene A following perturbation of gene B
Measurement: gene expression by L1000 assay

Increased expression (249):
XIC IKZF1 CA2 PRDX2 PNMA8A PEG10 ANPEP ISG15 MAGEA3 RUNX3 EVI2A CLEC2B DHRS2 TMSB15A BRD4 COL15A1 HOXC6 IL7R HLA-DQA1 MT1E UCP2 HSPA1A IGF1 FOXO1 PLAAT3
BIRC3 EGR1 UPP1 NT5E IFI44L LSM5 RYBP GOLM1 ANO1 F2RL1 IFIT1 APOD HERC5 CD55 SLC38A1 CASP10 CDKN1A ADGRF5 GPR171 NPTX2 BST2 MGLL SLC31A2 ACSL1 NFKBIE
LAMP5 ELF4 CYTIP MDK CILP PPP1R16B RSAD2 CCR2 PDGFRL IFIT3 ARG2 DUSP7 ADRM1 TENT5A IRS1 SLAMF7 PEG3 AKR1B1 FGL2 HHEX MX1 FOLR1 CXCL9 GPNMB NXN
KRT17 GNG11 ASS1 S100A12 CPM PSMF1 WASL RARRES2 CCNA2 SNAI2 TRIB3 PGF SCUBE2 SCG5 MYRF MBL2 SLPI ASPN SFRP1 KIF2A CNIH4 RNASE1 PIK3CD RGS10 CTSL
FKBP1B BID IFI6 CHST2 RGS16 PLVAP IER5 COL4A5 SEC62 TBC1D9 OASL SEPHS2 TUBA4A CDKN1C IL32 CCL8 RRAGC EIF4G1 HOXB6 ISG20 NBPF10 PDZD2 IFIT2 PLAAT4 XAF1
GULP1 WTAP STC1 SLC43A3 MX2 TMPRSS4 CSNK1D CRK CCR7 DOCK4 ARMCX2 F13A1 CXCL10 PLK1 CDR2L AZGP1 CLGN ZNF91 TPBG CXCL13 G0S2 LPIN2 VWF ADIRF ENTPD1
JUP FOXO4 SGCE MNDA CCL19 NFATC3 C21orf91 PFDN2 DEFB1 GAREM1 BRD2 SLC2A10 UROD SAMSN1 LRRFIP1 MITF OAS2 ARHGAP25 FCGR2B ITM2C THBS4 HOXC10 GNA15 SLC20A1 MRPL57
OAS3 NVL MMP2 MAGED2 EGR3 RAB38 DOHH CD70 DSE ADCY9 PNOC IL10RA INPP1 QPRT THBD TASL TOR4A HMOX1 CCN3 CX3CR1 CYFIP2 KMO RTP4 SLC6A8 PDE2A
RAPGEF5 TNIP1 GALC NPC1 GPR65 GIMAP4 SOCS1 PLXNB2 OLFML2B BCAR3 C1orf115 PELO MTUS1 IFI44 PSMA7 RIN2 LTF EGR2 HERC6 BASP1 LY6E FPR1 PLLP AGRN PIM2
BCAS1 WDR45 FZD2 PDGFD KYNU PPIE GIMAP6 TNFRSF10B DTX4 GAB2 IGF2BP3 TMEM176B TAX1BP3 SF3A2 NUSAP1 DDA1 CP PDLIM4 SLC7A8 CD163 CYBRD1 DRAP1 ZNF593 CISH

Decreased expression (250):
RPS4Y1 PRR7 CEACAM5 F12 MMP12 SIRT3 IKBKE EIF1AY KDM5D ADD3 MGP MYB IGFBP2 FHL1 CDH2 LRP4 GJA1 NOX1 FERMT1 LGR5 AMACR KANK1 HMGCS2 TLR4 NRN1
CEMIP MOXD1 ATP2B4 LOXL1 TARBP1 ASCL1 GPM6A MEF2C GPX2 MSMO1 RNF43 COL1A2 PRKCA SPRR3 PRUNE2 NTS PTPRD ATP11B ID4 DES B4GALT6 TPM2 LTBP1 PDE4B SCRG1
STK38L SPARC EFEMP1 CYFIP1 CHEK1 CYP3A5 PDGFRA SCGB1A1 EPHB2 SATB2 VIL1 USP9Y POSTN PITX3 ADI1 RAB25 SH3YL1 DAAM1 PCSK1 CRCT1 CEP55 FOXG1 ALDH5A1 SERPINE2 PPP1R3C
FXYD3 DPYSL3 CHKB SOX9 GGH KRT6A FZD7 PCP4 SQLE S100A7 RAB11A SPINK1 TTN PITX2 SERPINB3 CEACAM6 ATP10B WEE1 SMAGP ELF3 DDX3Y RAD23B CNR1 RUBCNL EREG
RPS5 FGFR3 FABP7 DSP CENPE KIF20A CARMIL1 WNT5A SUB1 DACH1 PBX1 ASPH NBEAL2 S100A10 BCL11A ZNF589 LTA4H TUBA1A FABP1 CRYBG1 ACSL5 NR2F1 DLGAP5 GRIA2 HOPX
VAV3 HMGCS1 TMEM14A RB1 APLP2 SLURP1 HIRA MID1 SPRR2B LOC730101 JAG1 APOA2 SORBS1 ACYP1 PRR16 ENO2 EHBP1 ACOX2 XYLT1 CNN1 SFTPA2 PPP2R5E SCN3A AQP4 KRT13
NEBL ZFP36L2 ROBO1 GPC4 CHPT1 NPR3 TCTN2 ATP2A2 SLC5A6 KCTD12 OCRL SEMA5A DNMT3B TMEM267 TYRP1 TNIK EPHB3 FERMT2 BEX1 CALML3 MAP2K6 USH1C PLS1 DPEP1 ITGA7
WWTR1 LY6D SLC26A2 KRT20 OAZ1 CEACAM7 MEN1 TAGLN2 RAB23 TMA16 BAALC PPP1CB VGLL3 ATP13A3 CDH1 GPD1L BTF3P11 PTPRZ1 CTNNB1 KRT23 RCAN1 HMGN4 TDP2 INSM1 BMPR1B
TMPRSS11E U2AF1 ROCK2 PURA DCUN1D4 CCDC47 ARHGEF9 TMED9 SLC4A4 SFTPC MTMR11 SPTLC1 DNTT NPTN AUTS2 CMAHP TRIM9 TTTY15 MAB21L4 PRRX1 CYP27A1 SEPTIN9 TGM3 ABCG2 FBXO11
MTCL1 HAS2 FKBP10 KRCC1 COBLL1 SRD5A1 PAQR3 YWHAZ AGTR1 RPL13A ANP32E IVL DMD SPRY2 TBL1XR1 MYBPC1 SULF1 CAAP1 ELP4 DOK5 TSFM CXADR CD1B COMMD8 CYB5A
